Organism: Mus musculus
Source: Enrichr library HDSigDB Mouse 2021
Set type: gene signatures collected for Huntington's disease research
Resource: https://www.hdinhd.org/

Genes (1305):
Trak2 Gpr62 Racgap1 Trim9 Nnat Slc35f3 Ap1s1 Ntsr1 Stac3 Ahcyl2 Efr3a Npy2r Grem1 Hacl2 Crim1 Dnah11 Serpinf2 Pou4f2 Cabp7 Rgl1 Smim13 Fndc1 Gng4 Tmtc1 Atp6v1b1
Chrm3 Tnfrsf9 Tafa1 Susd6 Traip Ppp4r4 Samhd1 Pgbd5 Atp6v1g2 Fut8 Ncapd2 Sv2b Arpc5 Ube2w Magel2 Psmb10 Acox3 Tyrp1 Ptcd3 Nbl1 Plk2 Mapk1 Iyd Camk2b Kcnn2
Nhlh2 Myt1 Itprid1 Rflnb Scn7a Uckl1 Prrg3 Kcnc1 Ramp2 Gab2 Stim2 Dmrt2 Dst Otud7b Sema7a Ehd3 Cacnb2 Foxd2 Sfpq Lamp5 Abca1 Dnah12 Actr3 Slc5a5 Vangl1
Zdbf2 Ankfn1 Myo5b Elmo2 Ap1g2 Fam13c Cyb5r3 Inka2 Cybrd1 Prickle1 Rbfox1 Gsx2 Aff1 Osbpl6 Kcns2 Myoc Hebp2 Gpr137c Ldhd Dmtf1 Prkce Scn5a Psd3 Efna3 Copg1
Hectd2 Fgf1 Rock2 Dhx33 Atp10b Parp6 Hmgcs1 Epop Cep135 Gins2 Kif17 Emc4 Rhbdf1 Capzb Rtl8a Ddx21 Nifk Cops9 Il17ra Ephx2 Ppil2 Polr2a Dynll1 Aldh5a1 Tmem171
Tbce Ndufv3 Arhgap6 Plk5 Tle1 Nhsl1 Tex2 Sfxn5 Atpaf1 Dlx1 Tbl1x Gsn Epha3 Chrm1 Gpr83 Ubxn2b Vamp2 Brk1 Otogl Stc1 Txnl4a Scrn1 Hivep2 Timp2 Adcy1
Tcfl5 Sh3rf2 Camk2g Ccdc40 Vsx2 Vat1 Hjurp Itpa Doc2b Gramd1b Ippk Sertm1 Slc9a4 Gmcl1 Tmem132e Kctd4 Cables2 Aco2 Dab1 Scn2b Hhip Gng3 Ivd Tnfrsf8 Chdh
Igfbp5 Tfr2 Nell2 Homer1 Abr Orai3 Phactr2 Abhd3 Lancl1 Cnot4 Tmem91 Gprasp2 Skor1 Tamalin Rnd2 Arhgef37 Ubash3a Npy5r Cracdl Sirt2 Stc2 Nrn1 Slc30a2 Syne3 Cidea
Plat Fpgt Pxdn Pgm5 Twist1 Sebox Krt12 Tekt5 Ankrd44 Amt Zap70 Ttc19 Ncald Cyp27a1 Penk Wls Zyx Cd38 Lrrc20 Ankrd29 Sema5a Flot2 Ogn Arhgef26 Pla2g4e
Anapc5 Rasgrp1 Prdx6 Orai2 Ada Vim Mad1l1 Ypel4 Pdyn Wnt3 Socs2 Cdk18 Ednrb Erg28 Ly6e Fibin Tmem163 Ppp1r7 Gpm6b Elavl2 Cbx8 Usp48 Tmem252 Mmd2 Idh3b
Hcfc2 Oga Tradd Kcnip2 Vstm2a Crls1 P3h2 Slc24a1 Paqr8 Fbl Epha6 Angpt1 Card14 Acss1 S1pr1 Bcl2l11 Lamc2 Capsl Col2a1 Rai2 Thbs1 Camk2n2 Efr3b Septin3 Atp2a2
Stxbp6 Prkcb Foxn2 Ndrg2 Colgalt2 Foxc1 Fgfr4 Uvrag Sorcs3 Cnih2 Olfm1 Abat Grhl1 Timp4 Ankrd63 Lad1 Col20a1 Glis3 Aak1 Sec14l2 Rsad1 Plppr1 Nrip1 Fgf9 Rabgap1l
Ubtd2 Brca1 Sox8 Hoxc13 Bbx N4bp2 Dcx Rab6b Tmem245 B3galt2 Serpinb8 Fat1 Neo1 Ube2g2 Pja2 Chrnb4 Pip5k1b Cfap54 Zfp91 Gabrb1 Wsb2 Dennd1b Tspyl5 Npr1 Ldlrap1
Khdrbs3 Hlcs Nsmf Cdip1 Cblb Btbd3 Plagl1 Hapln1 Krt9 Prrt2 Slc39a2 Clec14a Lmo4 Dcaf6 Kifbp Col13a1 Adgrf4 Bmp1 Hvcn1 Amotl1 Gmfb Mgat5b Bche Snap25 Sfmbt2
Arrdc1 Flot1 Dlg2 Dclk3 Map2k1 Pfkp Tgfb2 Upf2 Cyb5r4 Rsph9 Ap3b1 Runx2 Arsb Plekha2 Lnx2 Sort1 Raver2 Epha7 Cdk3 Gpx1 Glud1 Lynx1 Kcnj10 Slc67a1 Spcs3
Syne4 Dnajc5 Plxdc2 Stac2 Il20rb Fhod3 Klhl2 Nsdhl Sntb2 Rdx Lhx4 Ubash3b Msmo1 Tvp23a Prmt8 Hlf Folh1 Tbc1d16 Rnf38 Fchsd1 Net1 Ovgp1 Dusp5 Pla2g7 Pcdhb19
Lyst Camk2d Prkag2 Trim56 Syt9 Gabra4 Vamp1 Prtg Psme1 Gabbr1 St18 Zbtb11 Dnajc16 Yipf1 Zdhhc6 Dmgdh Arhgap12 Gdf11 Arrdc2 Ercc3 Epha10 Ak5 Rab3ip Prkcq Ssc4d
Cdk7 Tmc4 Adhfe1 Col9a2 Zgrf1 Lrig1 Neto1 Tnni1 Lin28b Pofut1 Mb21d2 Khnyn Lgr4 Fah Kcnq5 Slc39a14 Prss35 Kit Tspan14 Ralgps1 Atp2b1 Myh3 Ube2a Xrcc2 Letm2
Homer3 Rasd1 Onecut2 Klhl13 Fam131a Dlat Nfya Pdzrn3 Slc7a14 Nefh Garnl3 Sema6a Itga11 Krt5 Prkca Ttll11 Pfn1 Capn3 Tnfrsf25 Pitpnc1 Scube1 Dnajc1 Trmt2b Zswim5 Ggact
St8sia6 Calb1 Erc1 Fbxw7 Lcp1 Pop5 Bag4 Nusap1 Ptpro Arid5b Sorbs3 Neurog2 Klhl14 Unc5c Ift20 Parm1 Rab15 Sbf2 Cfap74 Igsf11 Plcz1 Nkd2 Kcnip4 Zfhx3 Epha4
Baz2b Ahcyl1 Desi1 Cdr2 Tm6sf2 Smim10l1 Pld1 Nebl Phkg1 Ppp1r26 Akr1a1 Eno2 Lzts3 Spint2 Smoc1 Sytl2 Hsph1 Krt28 Clmp Tet1 Kbtbd11 Dnhd1 Gfod1 Sox11 Wrap73
Cyb5b Cast Hoxc4 Fndc5 Eif1b Mtch2 U2af1l4 Prdm8 Htt Vill Six3 St8sia5 Capn5 Rest Ccbe1 Nudt15 Peak1 Ankrd39 Aldoc Kalrn Lgr5 Magi2 Dgat2l6 Isca1 Doc2a
Fezf2 Ptprj Rnf149 Mturn Srpk3 Ntsr2 Spag6l Scn1b Kcns3 Tead1 Thpo Coq2 Gabrd Rhou Ano3 Hsp90b1 Pak1 Cobl Rerg Chrd Aamdc Septin5 Ccdc73 Dhcr7 Cdkl1
Abi1 Rasgef1b E2f2 Wasf1 Clstn2 Psme4 Plpp4 Mcm6 Cfap300 Rasd2 Lgmn Prim2 Cdc45 Shox2 Arhgef10 Cnksr2 Cntn2 Anxa5 Atp1a2 Pdzrn4 Asrgl1 Mob3b Rtl3 Slc1a2 Nfx1
Mtmr12 Zmynd8 Nhlh1 Nrl Rftn1 Synj1 Il33 Baiap3 Hnrnpul2 Gadd45g Aoc2 Pla2g2f Nek5 Cdc42se2 Ndufa12 Sqle Map4k3 Trim66 Arhgef25 Calm3 Tap2 Wnt16 Wdr6 Camk2n1 Enc1
Nup62cl Enpp1 Kctd1 Prkg2 Greb1l Aldh1l2 Sel1l3 Sema3a Hpdl Selenow Inafm2 Amigo1 Zc3hav1 Cldn12 Gpc3 Cpne4 Dock7 Sowaha Gpsm1 Cfap100 Ptma Iqsec3 Nr4a3 Synpo Trim26
Bok Ptpn21 Cpe Osbpl5 Rasl11a Tmem114 Ppfibp1 Brinp3 Cep164 Nsf Il1rap Oprd1 Sidt1 Otos Fkbp5 Pofut4 Adora1 Txnl4b Slmap Hacd2 Rapgef2 Slc6a15 Nectin3 Clic4 Tacc2
Map6d1 Trhde Scgn Msra Slc12a7 Hebp1 Spire1 Hoxa2 Parp12 Sec14l4 Frmd4b Cemip2 Cd109 Arpc4 Robo3 Prss12 Igsf3 Neurod6 Pgd Serping1 Mylk3 Qsox1 Serinc5 Grm1 Trim2
Tspan5 Wrn Fads1 Bdnf Ilk Rfx3 Trim37 Lct Cubn Pter Irf7 Malat1 Ptgs2 Lpar1 Stx1b Prokr2 Olfml2b Mettl17 Ppfia2 Fkbp9 Klk8 Anxa11 Stil Tspan7 Chrna4
Ccdc136 Ncam2 C4b Trank1 Camkk2 Pkp2 Pcdh10 Cpne7 St6galnac5 Pafah1b3 Psrc1 Acss2 Acox1 Htra1 Ppp2r5c Prkaca Fan1 Faah Kcnab2 Map3k20 Shmt2 Fat4 Fkbp1a Hook2 Dmrt3
Fam161a Plpp3 Ncs1 Acsl6 Abca7 Hipk4 Casr Smim20 Grm3 Cdh9 Dr1 Kcnc2 Zbtb20 Hoxa7 Fbxw11 Lats2 Gabra5 Tmem150c Hopx Gsx1 Atf6 Frem3 Tnfrsf13c Lsm8 Ryr2
Adcy9 Zscan21 Slc45a3 Mindy1 Cnih3 Pygb Gria1 Jakmip1 Ppp1r1a Tox4 Catsperz Ky Tef Flrt3 Arpc2 Lag3 Ido2 Sybu Sirpa Acvr1 Thbs2 Prxl2a Dusp18 Cox6b2 Dpf3
Apbb1ip Ssbp2 Chgb Grik2 Prdx4 Usp6nl Abhd12 Nckap5 Drd5 Rnf182 Wasl Hr Senp2 Chst11 Ift56 Rnf213 Tjp2 Pde11a Clec1a Gstm2 Tmprss5 Ppp3ca Pip4k2c Dnajc21 Prkcd
Glt8d2 Sla Pcdh20 Galnt17 Pdzd2 Pi4ka Flnc Cacng6 Kif9 Zbtb18 Ttc14 Crhbp Csnk1a1 Mtmr1 Usp18 Camta1 Trpa1 Odad1 Fastkd5 Sms Ccdc88b Anln Dock4 Prickle2 Mx2
Plxnb3 Tuba8 Ociad2 Tmem150a Maged2 Cpne9 Dlgap1 Plxna4 Lrrc3 Spred1 Tspan17 Tmem38a Sncaip Camkk1 Scn4b Hs3st4 Syndig1 Rsad2 Ddn Nudt3 Cdhr1 Lurap1l Nipal3 Sesn1 Prss23
Sorcs1 Ablim3 Camk2a Park7 Dnaja4 Fahd2a Lrrc10b C1ql2 Pcdh11x Tmem200a Wnk4 Ttll3 Bub3 Sh3gl2 Itgb7 Polb Mmd Amph Sparc Tanc1 Alox12b Cttn Mettl3 Cdh11 Rapgefl1
Calr Fgfr1op2 Rgs8 Adgrv1 Clec5a Kat6b Nptn Wfs1 Thbs3 Fdft1 Syne1 Afmid Ndufa10 Garem1 Pla2g4a Trnp1 Cul7 Tmc3 Rtf2 Large1 Tgfa C1ql3 Kcna1 Grb10 Edem2
Foxd1 Sparcl1 Parp1 Myo1e Shtn1 Otof Spred2 Thsd4 Apod Peli2 Jph1 Kcnc3 Tmcc1 Kat2b Mif4gd Arhgap29 Tbc1d2b Arrb2 Enpp6 Col5a3 Marcks Acvr1c Arpc1a Rgs7bp Prrg1
Ezh1 Ogfrl1 Htr4 Gnai2 Calm1 Cbx2 Ccnf Dusp6 Slc4a4 Scml4 Dkk3 Cpne6 Prcd Sema4d Hapln4 Tbx5 Atat1 Slc20a1 Plpp2 Syt1 Capza2 Lingo3 Tpm1 Mmp19 Mrps18a
Arr3 Itih3 Neto2 Ptk2b Nt5dc3 Nagk Elf1 Gng11 Acsl3 Iqgap2 Nefl Clvs2 Tuba4a Ddx60 Cplx2 Lgals9 Chid1 Wipf1 Dsp Rims2 Gpd1 Naa50 Itpka Ppp1r3b Atp1b2
Cdc40 Ptpn3 Hoxc6 Grid2 Tex15 Sbno1 Firre Tbc1d9b Aldh1a7 Hey1 Mrgpre Pls3 Mmp17 Thrsp Syn2 Shroom1 Ldlrad3 Carhsp1 Htr2a Ankrd33b Habp4 Sc5d Gtf2h2 Bambi Slc25a23
Apeh Sh3bgrl3 Stpg1 Ece2 Brd9 Syt7 Acy3 Ywhah Sstr1 Gap43 Prex2 Zfp28 Gsg1l Clec9a Dusp15 Ttl Cited2 Cobll1 Lgals3bp Elapor1 Cplx1 Dpp6 Celf2 Wdsub1 Hpn
Gldc Galnt6 Ifih1 Pcsk2 Dffa Ubac2 Cdkn1c Sccpdh Slc1a3 Nptx1 Acap2 Meis1 Mfap3l Chn1 Onecut1 Napepld Srsf9 Atp11a Stra6 Ech1 Sstr2 Evc2 Arl6ip6 Shisa6 Pald1
Cbx4 Ttc39c Abca6 Ina Kcnt1 Rnf43 Psat1 Ctxn1 Atp10d Sh3tc2 Itga8 Abcb10 Atp6v0e2 Kctd10 Tspan13 Atg9b Nmt1 Nsg1 Polr3d Rspo2 Lratd1 Sdf4 Bhlhe40 Htr1b Drosha
Mxra7 Slc39a10 Xrcc3 Rab40b Agt Ntrk2 Btbd9 Scin Rnf144a Slc9b2 Cyp4x1 Hcn3 Marchf8 Abhd6 Cldn14 Ighm Dpysl3 Ralgapa1 Palld Map4k4 Tuba1a Brwd1 Xaf1 Mipep Tmem121b
Rab8b Ttyh1 Hrk Bap1 Plekha6 Dlx4 Nscme3l Gprc5b Adam8 Epc1 Prr14l Ltbp2 Glul Cdh26 Smad3 Inca1 Wipf3 Idi1-ps1 Wdr62 Cdc14b Galk1 Gjb1 Cd82 Nptxr Tppp
Kptn Mtss1 Socs5 Nrcam Efnb3 Glp2r Stmn1 Napa Scn3a Entpd6 Mical2 Slc27a3 Cdk16 Kif5c Tesc Emilin2 Cfap43 Pcdh15 Schip1 Mas1 Ccdc3 Camk1d Rbms1 Tob2 Tet2
Arhgef2 Arf3 Dclk1 Asl Limd2 Med12 Cap2 Cap1 Il17rb Dcn Fzd8 Slc6a8 Smim17 Rnd3 Eftud2 Ppl Npy Golm1 Nfyc Trps1 Api5 Olfm2 Cldn22 Epb41l4b Enox1
Pax2 Fam107a Nrp1 Abcb6 Lcat Elavl1 Rhoj Nmnat3 Atp1b1 Gria2 Rnf122 Smoc2 Slc24a2 Sdk1 Chtf18 Rrbp1 Rwdd3 Tmem47 Gja1 Gnao1 Ctnna1 Erc2 Scn3b Cirbp Ano2
Tmem232 Pbx2 Chka Mt3 Gnaq Scn9a Il1r1 Sh3bp5 Sgpp2 Gabra2 Cdk5rap1 Ap2b1 Lsm11 Pantr1 Parp4 Trpc6 Adcy2 Abcc1 Lama2 Dlx6 Ddah1 Adamts9 Ip6k2 Stat6 Pkd1l3
Mapk10 Tmem25 Brinp1 Cdh24 Cxcl14 Ctsz Spag5 Nfe2l3 Cacna1g Sema3d Clu Plcb1 Gdap2 Htra4 Tnfrsf11a Fam216a Aldh1b1 C2cd5 Tdrd6 Bscl2 Ppp3r1 Slc25a14 Suds3 Heg1 Wasf2
Rin1 Anks1b Kazald1 Usb1 Ppm1e Vwa3a Rasal2 Slc9a2 Tal1 Prkcg Mrpl48 Rgcc Dlg3 Maml2 Spata2l Kctd6 Depp1 Tshz1 Serpinf1 Rspo3 Kcng4 Eya4 Fgd3 Slc6a7 Hpca
Rag1 Vwa5b1 Spg11 Stim1 Tcirg1

Set: Differentially Expressed Genes In Hippocampus Of 10 Mon HD Q175 Mice Vs Q20 GSE73503
Study: GSE73503
